Gene set: LJP009 HA1E 24H-CGP-60474-3.33
Species: Homo sapiens
Database: Enrichr library LINCS L1000 Chem Pert
Set type: genes differentially expressed after treatment with a drug or compound
Resource: https://clue.io/

Up-regulated or higher (112):
ADH1B ADIPOQ ADIRF ALDH5A1 ANXA1 AOC3 APLP2 AQP1 ARL6IP5 ASPN BACE2 BCHE BHLHE41 CA11 CADM1 CD320 CD9 CDKN1C CERS6 CFD CHRDL1 CIDEC CILP CLU COL5A2
COL6A1 CPM CREG1 CST3 CSTA CTSC CXADR CXCL10 CXCL13 CXCL9 CYCS DDOST DNPH1 EGR1 EPB41L3 FABP4 FAM3C FGL2 FMO2 G0S2 GATAD1 GHR GNLY GPM6B GPX1
GPX3 GRN H1-2 H2BC12 HLA-DPA1 HMGN5 HSD17B11 IDS IFI6 IGHM IKZF1 LAMP2 LDOC1 LGALS3 LHFPL6 MAFB MAOA MAPK1IP1L MCUR1 MDFIC MEF2C METRN MXRA5 NR4A2 NRP1
NTS P4HTM PBX3 PDK4 PECR PLD3 PLIN1 PLS3 PPFIBP1 PPIC PRKAR2B PTPRC RBP4 RTN1 SCPEP1 SDC2 SELENOP SERPING1 SFRP4 SNX10 SORD SPON1 SSPN STC1 TCEAL9
TCF4 TMEM158 TMT1A TNNT1 TPD52 TSPAN6 TTC3 TYROBP XAF1 ZBTB35 ZBTB38 ZNF331

Down-regulated or lower (107):
SYNCRIP, BASP1, SNRPB2, FERMT1, HSPA8, MELK, TPX2, MARCKSL1, PTX3, GYPC, CDK1, EMX2, BNIP3, PCLAF, CEACAM5, HEATR1, CEMIP, BIN1, MKI67, RASSF2, MTHFD2, S100A9, UBE2I, SMAD7, EEF1D,
NFKBIA, PLIN2, TYMS, MCM6, MALL, EIF3D, HOXA10, UCP2, RRM2, MGP, LSM6, LTF, KRT23, PROM1, TUBB3, STAP1, APEX1, AOC1, SLC4A4, PNP, TNFRSF11B, PLK1, GINS2, TUBB4B, S100A7,
TCN1, GYG1, ELAVL1, CDC20, CCT5, U2AF1, GPSM2, MARCKS, RTCB, GINS1, TIMM9, MSMB, DLK1, IDI1, IGFBP4, MAPKAPK2, CCNA2, NEFH, TXLNA, SLC16A3, FHL2, PAX8, RET, NOP56, SCRG1,
CDC42EP3, ABL1, CEACAM6, IVNS1ABP, SCAND1, TRAF3IP2, FCGBP, HPGD, SNRPB, OXA1L, RAE1, CDC25B, PDE4B, TFF1, S100P, PCNA, CENPU, FOSL1, PBK, USP22, DNAJB1, CALML5, CLTC, TOX3, HDAC2,
CCNB2, CD24, IDH3B, CLTA, BCL2A1, RNPS1, IL4R
